Gene list: ARFGAP3
Species: Homo sapiens
Database: Harmonizome dataset LINCS L1000 CMAP CRISPR Knockout Consensus Signatures
Description: ADP-ribosylation factor GTPase activating protein 3. The protein encoded by this gene is a GTPase-activating protein (GAP) that associates with the Golgi apparatus and regulates the early secretory pathway of proteins. The encoded protein promotes hydrolysis of ADP-ribosylation factor 1 (ARF1)-bound GTP, which is required for the dissociation of coat proteins from Golgi-derived membranes and vesicles. Dissociation of the coat proteins is a prerequisite for the fusion of these vesicles with target compartments. The activity of this protein is sensitive to phospholipids. Multiple transcript variants encoding different isoforms have been found for this gene. This gene was originally known as ARFGAP1, but that is now the name of a related but different gene. [provided by RefSeq, Nov 2008] (NCBI Entrez Gene Database, 26286)
Link: https://ncbi.nlm.nih.gov/gene/26286
Set type: gene perturbation
Association: gene-gene associations by differential expression of gene A following perturbation of gene B
Measurement: gene expression by L1000 assay

Increased expression (250):
RPS4Y1, TFPI2, CHAC1, HMGCS1, CRYAB, GPX3, ASS1, H1-2, CTSD, IPO13, ATF3, PLK2, P3H2, CHI3L1, VCAM1, DNAJA3, HBD, RND3, BLVRB, PDZK1IP1, TAX1BP3, ADAMTS1, KRT7, GADD45A, HTRA1,
TCTA, NID2, TM4SF1, FTH1, PHLDA2, ARPC4, PRKAR2B, LCN2, PLXNB2, HSPA1A, TUBA4A, FST, RHOB, CFB, APOC1, CXCL9, ZNF91, TGFBI, DUSP5, NPY1R, PLAAT3, AEBP1, LST1, DCT, CSRP1,
UROD, PSMB9, CLTB, STC1, C1QB, BEX4, MEST, FXYD2, PXDC1, LAT2, DNAJB2, ETFB, TSPAN4, GMPR, RHOD, DHDDS, RANGAP1, TSPAN15, TYMP, TGFB1, PTK2B, UBE2L6, SERPING1, CP, CITED2,
C1R, TMEM158, EVI2A, ATP2A3, HSPB1, VAMP8, SKIC2, NUPR1, FRZB, DHCR24, FOSB, H2BC5, INHBB, CBS, PLVAP, TPM4, AHR, AMDHD2, TFRC, C2, MICAL2, ZFPM2, PLAAT4, EIF1AY, SLC1A1,
BGN, CPSF4, KDM5D, SC5D, RTN2, QPCT, INHBA, AMOTL2, NNMT, NAMPT, CD300A, CCND1, HTATIP2, CDKN1A, TNFRSF12A, ANGPT1, CNPY3, PPP1R3C, NPY, LPAR2, EMC3, FGG, H2BC12, GRWD1, H2AZ2,
TMOD1, SPINK2, RAB8A, MEA1, GBA1LP, NDUFB7, LXN, RBM47, FGFR1, C1QA, NPTX2, ANGPTL2, GNG11, TNFSF13, GALNT1, PRKCI, PRSS23, DEPTOR, KYNU, PIEZO1, ARHGEF18, PRUNE2, TRIB2, LDOC1, CSGALNACT1,
JUND, VAMP2, KCNS3, PPP1R1A, NUCB1, SLC38A1, H2AC6, SIL1, LYPD1, TRAPPC6A, AIF1, CTSF, HSPB8, ICAM2, BRD4, ZNF544, PHF1, ASAH1, POLDIP2, PLEKHM1, RRAGD, HDAC9, CDC34, SSBP2, VGLL4,
LSM4, SLC38A2, RIPK4, CRIP2, WTAP, AGT, S100A8, HSPA6, PSAP, TTLL12, CYB5A, TPSAB1, MICAL1, MOK, KLF2, LGALS2, ACOT9, EHHADH, PGGHG, CLIP2, TSPAN13, TUFT1, DRAP1, NMU, MCOLN1,
PYCARD, COMMD3, RARRES2, RAP1GAP2, PTP4A1, SQSTM1, ARHGAP22, ACADVL, RNF5, OSBPL3, GEM, CPB1, ATP13A3, GAS6, VEGFC, S100A9, ZNHIT1, GRAMD4, GUK1, SDC1, POLR2D, ATOX1, GZMK, NEAT1, MT1M,
SLC25A14, CD37, SARS1, CST6, ZNF93, DNAJC1, ZNF593, STAM, CCL5, FGL2, LEF1, HACL2, SKAP2, TES, MFSD1, BCL2L1, COPE, ATP6V0B, DPM3, PIP5K1C, REX1BD, SLC46A3, KIAA0513, MAMLD1, PDLIM3

Decreased expression (249):
XIC, MSX1, MAP2K6, PBX1, SRSF1, ANO1, MECOM, RGCC, FBN2, PTCH1, NES, IGFBP2, LRIG1, GNAS, PRTN3, SPRR3, SCGB1A1, SLC16A1, MTUS1, LSM5, ACSL5, EDN3, EIF2S3, ELANE, KRT13,
TFDP1, HSP90B1, ANXA3, CXCL14, EML4, RBBP4, HACD3, MAP3K1, MNAT1, ITGA6, AUTS2, SLC75A1, CSTA, CHEK1, ALDH5A1, NFATC3, NOLC1, ADD3, GOLGA8A, CFAP20, SPINK1, MS4A3, TCN1, TMPRSS4, CASP2,
KIF14, SLIT2, PRNP, RASSF2, HERPUD1, PDE3B, MYH11, TACSTD2, PCSK5, ATXN1, PRAME, EXOC5, LGR5, SPTBN1, ACTB, NUDT21, CYP2B6, PTHLH, MPO, PTPRZ1, TMEM100, HAL, HSPD1, EIF5, LRP4,
FERMT1, ALDH1A2, ZNF516, ACP6, ASAP1, TSPAN3, STXBP6, SELE, FZD6, BASP1, FABP4, CLNS1A, ADGRL2, IFI16, TGFBR2, DTX4, LGALS13, AZU1, DKK1, CX3CL1, GTF2I, VWA8, ENPP2, PAPSS1, RNPS1,
SNAPC3, BPIFA1, SPARC, TFF3, FAM3C, COG7, PRKCA, RCN2, ACTA2, TCF12, IGF2BP3, PLLP, SMC2, FOXF1, CDH5, TFCP2, MSANTD2, GPM6A, MEX3C, RHOA, TP63, LTA4H, COL15A1, GASK1B, ETS1,
PRKDC, PAK1, ATAD2, GDE1, NTRK2, ALDH1A1, UQCRC2, COG5, AGPS, CANX, FOCAD, KRT5, LANCL1, ROBO1, PPM1H, HSPA5, MARK1, GREB1, SPRY2, PLAT, GALNT6, OXA1L, HIPK3, HPGD, ALOX5AP,
KIF18A, RBMS1, CLDND1, KIF20A, COL4A5, COL21A1, KDM3A, FAM169A, GPX2, TUBB2A, RGS5, GABRP, HOMER1, TAF9B, CALML4, FKBP5, RUBCNL, TMEM204, PTGIS, SMARCA1, ZDHHC6, TWSG1, PCOLCE2, MATN2, GIPC2,
STX18, CBX1, PGAP1, FZD10, ABHD17B, B4GALT5, MEOX2, TBX3, ISL1, TPD52, TRIP13, DLST, GPM6B, PRR15L, CYP4B1, VPS72, PIK3C2B, FBN1, ATP2C2, ME2, PNMA8A, CAPRIN1, ABLIM1, SOBP, MYO5C,
SEMA5A, PRSS21, TPX2, TMEM255A, CCL14, ZNF207, ADAM10, UBA6, ANP32E, TBL1XR1, PRDX2, SRC, ATP1A1, LMAN1, HEATR1, REV3L, PLCB4, BCAT1, PLCB1, WFDC2, SLC12A2, ELAPOR1, PDIA4, ATP9A, IMPDH2,
PTPRD, FBXO11, HLA-DRA, SUCLG2, RIMBP2, GSN, SOX17, TANK, MARCKS, BUB1, HOXA11, EPCAM, KLF5, MTMR11, CHN1, CDK2, GPHN, MKI67, CDH3, TLR4, MME, SCAMP1, VWF, HOXA5
